Organism: Homo sapiens
Source: Harmonizome dataset LINCS L1000 CMAP Chemical Perturbation Consensus Signatures
Set type: small molecule perturbation
Association: gene-small molecule associations by differential expression of gene following small molecule perturbation
Measurement: gene expression by L1000 assay

Increased expression (193):
UBE2W, BOLA1, MTMR6, NUP42, TCEAL1, DPY19L4, TMEM106B, HMGXB4, HMGB2, WSB1, LACTB2, ARFIP1, DUSP11, TOP2A, PPFIBP1, ANKRA2, FPGT, PSMC6, BMI1, NUP54, C1orf174, TIPRL, CBX3, IFIT5, PROX1,
TFAM, AASDHPPT, CKS2, RSRC1, AZF1, TPM1, FGGY, RFK, ITGA8, SNAI2, GNG10, AIMP1, ADH5, LYPLA1, DNAJB14, C1D, FZD6, HMGN4, SP100, MAD2L1, SIPA1L1, AHR, PCNA, TSPAN5, PKN2,
VRK1, ZNF226, COMMD8, NEK2, FGF5, ZMYM1, AQP9, ENY2, PTGS2, COPS4, PRPS2, TXNRD3, PPP1CB, STAU2, NTAQ1, C1GALT1C1, RAD21, MINPP1, TRMT11, NSL1, SP4, STXBP3, CCNB2, ZC2HC1A, RMI1,
ZWINT, PKD1L1-AS1, TRMT61B, NDUFA5, MICU2, SPTSSA, SNRPD1, RFC4, PDCD10, PLSCR1, TRAPPC13, XAF1, KCNJ3, SAMSN1, COMMD3, DEPDC1, PYROXD1, TNFRSF8, GLOD4, CBFB, FASTKD3, MED4, SYPL1, ACTR6, AGTR1,
RRM2, PSG5, CETN3, DPM3, CIAO2B, ZNF248, G0S2, RMDN1, SUCLA2, ULK2, ATF1, GFOD1, CYP2E1, CKS1B, IRF9, CDKN2AIP, AP1AR, ZNF12, KATNBL1, PCGF3, ECT2, THAP12, TIMM17A, PTRH2, IMPA1,
SLCO1B1, CROT, TWF1, USP14, CAPZA1, FGF7, OVOL2, ZNF136, CLEC7A, PCNP, DDX18, ORC4, ADH1A, UFL1, LECT2, MARCHF1, MTERF3, RIMS1, MPZL2, SIKE1, GCLC, NIPSNAP2, DNMT3L, SLC35D2, SKP2,
PRR15L, ANAPC10, CKAP2, DCPH1, CDH11, MTDH, GUCY1B1, HBB, STAM2, RHBG, SNX4, TIA1, RLIG1, WRAP73, STEAP1, ERH, ZFYVE16, ANXA4, VAMP4, FRG1, STAG2, ZFAND1, CAAP1, KLF5, IL1A,
MAP3K7, CBR4, NUP37, PLCB1, EMID1, COX7A1, MAGOHB, PSD3, UNC5C, KAZN, AGGF1, CAV2, HPF1, CDK1, KRAS, ARMC1, ERO1A, SIM2

Decreased expression (244):
IQGAP1, CS, DRD3, ABHD4, RACK1, UNC119B, PRDX6, ORC1, PLTP, PGD, ACLY, NT5DC2, ARHGEF18, GSTM2, BRPF1, MYH9, HSPB1, NMRK2, GLI1, SPTAN1, TAS2R7, TEX261, EIF4B, ATF7IP2, TMEM164,
DDX27, UBAP2L, MYL7, GRB10, ITPKB, MBOAT7, BAG3, PTBP1, RNF10, PPRC1, WIZ, SCAMP3, LRAT, AATF, ARID3B, LARP1, ENTREP3, MGAT1, SRPRA, MYH6, DRD4, FLII, FAM222B, EEIG1, DPP3,
COPG1, NINJ1, PPME1, PAIP2B, PABPC4, LRP8, SEC31A, PDCD11, TMEM214, PTOV1, KIF13B, HSP90AB1, ATP13A2, DNAJA4, PIP4K2B, RELA, MMS19, CTRL, NKAIN1, WDR1, LY9, TATDN2, HNRNPAB, RHOF, RRP12,
EEF2, SIPA1L3, RRP1B, SETD1A, CAPNS1, SPHK2, HOMER2, NUP188, GIGYF2, NOP2, SCARB1, GYG2, HNRNPUL1, MAP4, GPI, TIMELESS, DTX3, FOXN1, NFE2L1, AEN, ARHGAP17, TMEM147, SLC38A12, C22orf46P, TADA2A,
FKRP, ARID3A, PCDHB3, LSS, SSTR2, SEC13, ZBTB39, IL21R, ATP5F1B, MKNK2, ZDHHC7, RPAP1, AKR1B1, ADGRG1, ANXA5, AARS1, ACVR1B, GJC1, ZNF384, BICRA, GPATCH8, VARS1, ALG3, FBRS, SND1,
TPH1, ASAP3, FOXE3, STIP1, MIEF1, SLC7A1, CLDN6, HARS1, SIX6, TMEM151B, AFF1, PRKD2, BCL2L11, LPAR4, TAPBP, ATP5MC2, NCOR2, ZBTB40, KIAA0513, HSPA4, GALNT2, AP3D1, ABCF2, CIC, TAC3,
KCNAB3, CNGB1, PCNX2, ZDHHC18, R3HDM1, DNM1, ELL, MTMR14, KRT76, DMWD, MLEC, SAE1, PBX2P1, GSTM1, GCGR, ZC3HAV1, LRRC59, PITPNA, GNRH1, NELL2, WNK1, CACTIN, CLSTN1, WNT10B, FAM168B,
WDR55, ABTB2, UCP3, OS9, RPS26, NPLOC4, TFG, PSME3, ATXN2L, TCF15, TRIP12, ZC3H3, NIN, ABCF1, PRRC2C, ROS1, GPR4, SART3, ARHGAP1, TADA3, PPP2R5D, HSPA1L, AVP, ESYT1, SCAMP2,
DBN1, GNRHR, ARHGEF15, BPY2, CTDSP2, MAN2B2, HYOU1, WAS, ELOA, SMG5, IMPDH1, QDPR, MICALL1, AGPAT4, ALDH18A1, MAGEA4, DCTN2, PRKRIP1, PLAGL2, KCNAB2, HK1, NMB, UBR4, ADGRE5, VCP,
DOCK2, LTA4H, LIMK1, HDLBP, SLC8B1, MAP7D1, HMGA2, CSNK2A1, MARK4, TM7SF2, SGSH, TMEM184B, NOP53, ALOX12B, SLC18A2, GATAD2A, NXF2, SOX2, PRDX1

Gene list: BRD-K19142902
